Set: Genes Down-Regulated In Corpus Callosum Of BN Vs BACHD Mice PMID31015293
Species: Homo sapiens
Database: Enrichr library HDSigDB Human 2021
Study: PMID:31015293
Set type: gene signatures collected for Huntington's disease research
Resource: https://www.hdinhd.org/

Genes (331):
ABCC8, ABCG4, ABHD8, ACTL6B, ADAM15, ADARB1, ADCY1, ADGRB2, AGAP3, ANKRD13D, ANKRD33B, ANKRD34A, AP3B2, ARHGAP44, ARHGDIG, ARHGEF25, ARRB1, ASPNAT, ATCAY, ATP1A3, ATP2B2, ATP6V0A1, BAALC, BAIAP2, BBLN,
BEGAIN, BEND6, BMERB1, BRSK1, BTBD2, C1QL2, C1QTNF4, CA7, CABP1, CACNA1C, CACNA1H, CACNB3, CACNG2, CACNG3, CAMK2A, CAMK2G, CAMK2N1, CAMK2N2, CAMTA2, CARMIL2, CASZ1, CCDC136, CCDC149, CCDC184, CCDC92B,
CCK, CCKBR, CDK5R2, CELSR3, CEND1, CEP170B, CHGA, CHPF, CHRD, CIT, CKMT1A, CKMT1B, CLDN5, CLEC2L, CLSTN1, CLSTN3, CLTB, CNIH2, CNIH3, CNTNAP1, CORO6, CPLX1, CPNE9, CRACD, CRHR1,
CRTC1, CTXN1, CUEDC2, CX3CL1, CXCL14, CYP26B1, CYP46A1, DACT2, DAGLA, DGKZ, DIPK1B, DIRAS1, DLG4, DLGAP3, DLGAP4, DMTN, DNAJC27, DNM1, DRAP1, DRC5, EEF1A2, EFHD2, ELAPOR1, EMC9, EMX1,
ENO2, ENSA, EPHA10, EPOP, ESAM, EXTL1, FABP3, FAIM2, FAM131A, FAM163B, FBXO41, FBXW7, FMNL1, FNDC4, FOCAD, FSD1, FXYD7, GALNT9, GAPDH, GDF1, GFOD1, GFRA4, GJB6, GNG13, GNG3,
GPI, GPR107, GPR162, GPRIN1, GRID1, GRIK5, GRIN1, GRIN2C, GRINA, GRK2, HIVEP2, HK1, HLF, IER5L, IGFBP6, IGLON5, IMPDH1, INA, ING2, INHA, INKA2, INPP5E, INPP5J, INSYN1, IQSEC3,
ITPKA, JPH3, KALRN, KANK3, KCNAB2, KCNAB3, KCNC1, KCNC3, KCNC4, KCNH3, KCNJ11, KCNJ9, KCNMB4, KCNQ2, KCNS1, KCTD17, KIFC2, KLC2, KLHDC3, LACTB2, LIME1, LIN7B, LINC02210-CRHR1, LPCAT4, LRRC73,
LRTM2, LSAMP, LYNX1, LYNX1-SLURP2, MAP3K10, MAP3K9, MAPK11, MAST2, MATK, MCF2L, MEG3, MGST3, MIAT, MICAL2, MIR124-1HG, MPPED1, MROH1, MYH7B, NCS1, NECAB3, NEFH, NEURL1B, NPAS1, NPY, NRGN,
NRSN1, NUP188, NUP214, PACSIN1, PALM, PANX2, PCNX2, PCSK2, PDE4A, PDLIM7, PHOSPHO1, PI4KA, PIP5K1C, PITPNM3, PLCH2, PLD3, PLEKHG5, PLXDC1, PODXL2, PPFIA3, PRKAR1B, PRKCD, PRR36, PSD, PTMS,
PTPRN, PTPRN2, PVALB, R3HDM2, RAB11FIP5, RAB3A, RAB6B, RAP1GAP2, RAPGEF1, RAPGEFL1, RASL10A, RBFOX3, REEP2, RELL2, RELN, RHBDL1, RIMBP2, RIMS3, RNASEH2C, RNF157, RNF208, ROBO3, RPH3A, RPL38, RPS6KL1,
RREB1, RTN2, RTN4R, RUSC1, SCN1B, SCN8A, SCRT1, SEMA6B, SEMA7A, SEPTIN5, SGSM3, SGTB, SH2D3C, SH3BP1, SIDT1, SIPA1L1, SIRT3, SLC12A5, SLC25A18, SLC30A3, SLC6A17, SLC8A2, SMYD2, SNCB, SNHG11,
SNPH, SNRPN, SNURF, SNX21, SNX32, SPARCL1, SPTAN1, SPTBN2, SPTBN4, SRRM3, SSBP4, STAC2, STMN3, STX1A, STX1B, STXBP1, SULT4A1, SYN1, SYNGR1, SYNGR3, SYNPO, SYT12, SYT13, SYT7, TAGLN3,
TELO2, THY1, TLCD3B, TMEM145, TMEM151B, TMEM179, TMEM191B, TMEM191C, TMEM240, TMEM25, TRANK1, TRIM46, TRPM2, TSHZ2, TSLIG3C, TTC7B, TUBA4A, TUBB3, TUBG1, TUBG2, UAP1L1, UNC13A, UNC5A, VAMP1, VAMP2,
VEGFB, VWA5B2, YPEL4, ZMAT4, ZNF385A, ZNF385B
